CPC016 MCF7 24H-mevastatin-10.0
Homo sapiens, Enrichr library LINCS L1000 Chem Pert

Set type: genes differentially expressed after treatment with a drug or compound
Resource: https://clue.io/

Up-regulated or higher (23):
- ABCB6 (ATP binding cassette subfamily B member 6 (LAN blood group))
- AKAP13 (A-kinase anchoring protein 13)
- APOE (apolipoprotein E)
- ATP6V0E1 (ATPase H+ transporting V0 subunit e1)
- C6orf15 (chromosome 6 open reading frame 15)
- CARMIL1 (capping protein regulator and myosin 1 linker 1)
- COPZ2 (coat protein complex I subunit zeta 2)
- CYP2E1 (cytochrome P450 family 2 subfamily E member 1)
- DECR2 (2,4-dienoyl-CoA reductase 2)
- DUSP22 (dual specificity phosphatase 22)
- GAR1 (GAR1 ribonucleoprotein)
- GHR (growth hormone receptor)
- H2BC4 (H2B clustered histone 4)
- HTR5A (5-hydroxytryptamine receptor 5A)
- KDM6A (lysine demethylase 6A)
- LAMB4 (laminin subunit beta 4)
- LINC03124 (long independently transcribed non-coding RNA 3124)
- NAXD (NAD(P)HX dehydratase)
- PNP (purine nucleoside phosphorylase)
- PROS1 (protein S)
- SLC26A1 (solute carrier family 26 member 1)
- TRIM13 (tripartite motif containing 13)
- ZNF10 (zinc finger protein 10)

Down-regulated or lower (14):
- ADRB3 (adrenoceptor beta 3)
- ANKRA2 (ankyrin repeat family A member 2)
- ASAP3 (ArfGAP with SH3 domain, ankyrin repeat and PH domain 3)
- CCL27 (C-C motif chemokine ligand 27)
- CCL4 (C-C motif chemokine ligand 4)
- CENPS (centromere protein S)
- FFAR2 (free fatty acid receptor 2)
- FXYD3 (FXYD domain containing ion transport regulator 3)
- GATA3 (GATA binding protein 3)
- NRSN2 (neurensin 2)
- PMS2P3 (PMS1 homolog 2, mismatch repair system component pseudogene 3)
- PPID (peptidylprolyl isomerase D)
- PTMA (prothymosin alpha)
- TCF12 (transcription factor 12)
